EIF2AK2 knockdown 96h HT29
Homo sapiens, Enrichr library L1000 Kinase and GPCR Perturbations

Set type: genes differentially expressed after knockdown, knockout, mutation or overexpression of the named gene
Resource: https://clue.io/

Up-regulated or higher (300):
CTAGE1, CYP2C19, ITGB1, GNRHR, CSN2, ANKRD36BP2, HIF3A, GNGT1, OR3A1, LINC01558, P2RY1, RRN3P1, ACSL6, CRX, ERBB3, PDXDC1, ELP3, SIRT4, EAPP, RAD17, PPIA, ZNF493, FER1L4, ARHGAP1, PRKG1,
TMC7, TRMT44, VSX1, POU6F1, PIWIL2, AICDA, PDE3A, TUT4, ZBP1, LOC729799, KLRA1P, PRMT8, CYP2C8, RAX, FABP2, CABP5, ZNF623, RPL41, MYOG, HDLBP, FOXN1, GSC2, NOX5, ZSWIM1, ADAMTS20,
FASTKD4, QPCTL, RPN1, NMT1, SPICE1, LOC100507164, SNPH, OR3A2, RPS4X, NPHP1, PI4KB, KCNH6, CCDC82, RPLP0, AOC4P, NOS1, ATP1B4, FGF23, SIRT3, PVT1, MAGIX, MTRF1L, ME2, PTPN1, TOMM70,
CFAP68, SOX15, RPS19, THRA, ZBTB7B, SH3BP1, NDUFAF5, PIN1P1, MYH13, CRYBA4, GNRH1, MASP2, TAOK2, TECTA, CDKL5, NUP205, RAB9BP1, NUDT7, ATOSB, PITX3, ZNF471, TIAM1, TPT1, RPS23, DLG4,
GRAP, TRIM17, CACNA1C, TBX6, ADRA1A, ADAMTS12, KLF8, ZNF355P, GH2, ZNF749, RPS6KA6, ZNF440, P2RX2, TMEM186, LARGE1, BLCAP, HOXA2, TAAR3P, CAMKV, BPNT1, N4BP2L1, RPS6, CHRNE, DKKL1, TNR,
RPS12, SMG7-AS1, TAPT1, CTAGE11P, SLC19A4P, FETUB, NOX3, AKIRIN2-AS1, RARS2, SP3P, NCLN, LOC80054, TAS2R10, CAPN11, IGFALS, ELL, GRIK5, EDA, CLN3, RPL23A, RADX, NR1I2, OR2J2, AMELY, ZNF208,
GPLD1, SPTBN4, POU4F3, SRCAP, GRIN1, PSD, LOC57399, LOC100093698, RPS18, CRTC1, RPL7A, ASMT, PRKN, CDH20, GCK, MROH9, B3GALT1, CSN1S1, SAA3P, TACR1, TRGV5, MAGEL2, PTCRA, C3orf36, MARS1,
RPS3A, FBXO22, EMC1, MTMR8, HCRT, WRN, DELEC1, TRIM48, RPL13A, ARMCX4, GRID2, DNAH2, ATXN2L, MAP1A, RPL30, LOC100130741, HTRA1, USP7, OMP, DOT1L, MTNR1B, ZFPL1, LFNG, TRIM46, HNF4G,
PPY2P, RPL7, RPL34, RPS10, SLC35A1, MAGEB3, TEX11, TAS2R13, WNT6, TNS4, MINK1, VHL, RPS20, SPATA6L, LPAR4, COL19A1, KRTAP1-1, TRAV8-3, PDE6C, DRD3, TAS2R7, ADGRV1, PCDHGA11, TEX41, JPH2,
TFAP4, MAPKAPK5-AS1, ALX3, FASTKD2, TNK1, HUWE1, TRPC5, EEF1A1, KAT8, SH3PXD2A, GDNF, CRYBG2, RPS15, SCN2B, BMP3, BTNL2, HTR4, CPLX2, GOLIM4, ZSCAN5A, ACOT11, WIZ, TAB1, GLRA3, AKAP9,
CRCP, BOK, IL4R, C5AR2, TCL6, CRYGA, GLRA1, SLC15A1, VENTXP1, SLC49A3, EEF1G, LTK, LOC100131298, PACC1, PDE6H, GP9, BTF3P11, IFNA4, TRIM10, OR12D2, RNF17, MNMIP1, ANKH, EPHB1, GRIP1,
IL23A, GUCY2D, SNCA, TTC22, ADAMTS7, LOC100507284, SDHB, GNAT1, SPIN2A, HOXA3, AP4E1, TIGD6, RFX3, NAG18, TBKBP1, SARDH, IHH, CCDC85B, IQSEC2, LINC03124, ZNF132, CACNG1, RNF40, URB1, OAZ3

Down-regulated or lower (300):
AANAT, ABHD5, ACSM1, ACTB, ACTR5, ACTR8, ADGRE3, ADGRF1, AKAP4, AKAP8L, AMACR, ANKRD34C, ANKRD40, ANXA2, APAF1, ATG3, AVPR2, B3GNT4, BAGE, BICDL1, BLVRA, BMP8A, BRCA1, BRDT, BTK,
CARD10, CASP3, CASR, CCDC40, CCDC70, CCNA2, CCND3, CCNF, CDADC1, CDC20, CDC25A, CDC25C, CDCA3, CDK19, CDK5R1, CDK6, CDKL2, CDKN2D, CENPA, CENPM, CENPO, CEP72, CETN1, CHAF1B, CHD2,
CHRNB3, CHST8, CLIP4, CLUL1, CNDP2, CNOT9, CNTN6, CRKL, CYB561D2, CYP2F1, CYP2U1, DCTD, DDX10, DDX51, DGCR6L, DHX30, DOK1, DPY19L1, DRG1, DTNB, DUSP6, DYNC1LI1, E2F1, EED, EFCAB11,
EPN2, EVC, EWSR1, EXOG, EXOSC7, EXTL3, F2RL3, FAM204A, FANCA, FOXD2, FOXE3, FRK, FSCN2, G3BP1, GADD45B, GCNT4, GLE1, GNPDA1, GPR107, GPR157, GPR45, GRIN2B, GRIN2C, GRN, GSTCD,
GTSE1, H2AX, HACD3, HAUS7, HJURP, HLA-DRB4, HLF, HOXA10, HOXB9, HOXD9, HS6ST1, IFNA1, IFT25, IKZF2, IL13RA1, IQCH, ITGB8, JPT2, KCNA1, KCNJ15, KCNJ9, KCNQ3, KDM5B, KIF2C, KIR3DX1,
KLF12, KLHL18, KNL1, KRT3, LARS2, LHX1, LILRA6, LIMCH1, LINC01587, LMO1, LOC100506162, LOC644450, LOC79999, LPGAT1, LRP2BP, LRRC14, LRRFIP2, LSS, LUZP2, M6PR, MAGEB4, MAP1LC3C, MAP3K6, MAPK11, MATR3,
MBD2, MFAP3, MIA2, MMP24, MMP27, MOSPD2, MRTFA, MTMR3, MTNR1A, MUC1, MXD3, MYO3A, NBR2, NCAPH2, NCKIPSD, NCOA3, NDUFA2, NEK2, NENF, NEUROD6, NF1, NFKBIB, NFRKB, NKX2-5, NLRX1,
NOVA2, NPTXR, NRF1, NSDHL, NUP210, NUP85, OCLM, OGFR, OPRL1, OPRM1, OTUD3, OXSR1, OXT, P2RY6, PARP1, PATZ1, PAX1, PAX2, PAX8, PCDHA2, PCDHB13, PCSK6, PDPR, PHF7, PLA2R1,
PLK4, POR, PPP1R2C, PPP2R1B, PPP2R5A, PRDM5, PRKAR2A, PSMC3IP, PSME2, PTPRG, PTPRJ, PYGO1, QTMAN, RAD51D, RALGAPB, RANBP17, RASGRF1, RBBP9, RECQL4, RGCC, RHBDD3, RIMS1, RIPPLY3, RNLS, RPA1,
RPS2P45, RRP8, RXFP3, SAYSD1, SCN10A, SCTR, SDC1, SEMA4F, SET, SFI1, SHC3, SHMT1, SLC12A3, SLC12A4, SLC25A17, SLC39A9, SLC5A4, SLC6A6, SMG9, SMIM8, SNTB2, SNX6, SOS2, SPOUT1, SPRY4,
SRGAP2, ST7L, ST8SIA4, STUB1, SUV39H2, SUZ12, SYN3, SYPL1, TBL1Y, TBX1, TDP1, TFEB, TFIP11, THOC5, THPO, TK2, TLE1, TMEM115, TMEM143, TMOD2, TOP3A, TRADD, TRAIP, TRD, TRPC2,
TTC12, TXNRD2, TXNRD3, TYRO3, UAP1L1, UBP1, ULK2, USP1, VAPB, VWA7, WDR4, WDR48, WDR62, WIPI2, WNT3, XRCC6, XYLB, ZBTB14, ZBTB6, ZKSCAN5, ZNF280A, ZNF287, ZNF639, ZNF701, ZNRF4
